Organism: Homo sapiens
Source: Harmonizome dataset Tahoe Therapeutics Tahoe 100M Perturbation Atlas
Set type: drug perturbation
Association: gene-drug perturbation associations by differential expression of gene following drug perturbation
Measurement: gene expression by RNA-seq

Increased expression (100):
- MYH9 (myosin heavy chain 9)
- AHNAK (AHNAK nucleoprotein)
- HSP90B1 (heat shock protein 90 beta family member 1)
- DSPP (dentin sialophosphoprotein)
- PLEC (plectin)
- EZR (ezrin)
- EIF1 (eukaryotic translation initiation factor 1)
- PPP1R15A (protein phosphatase 1 regulatory subunit 15A)
- CTNND1 (catenin delta 1)
- HSPA5 (heat shock protein family A (Hsp70) member 5)
- DSCAM (DS cell adhesion molecule)
- RPS2 (ribosomal protein S2)
- RPL3 (ribosomal protein L3)
- LOC112694756 (uncharaterized LOC112694756)
- SPTAN1 (spectrin alpha, non-erythrocytic 1)
- CALM2 (calmodulin 2)
- HNRNPA2B1 (heterogeneous nuclear ribonucleoprotein A2/B1)
- SQSTM1 (sequestosome 1)
- HSPA8 (heat shock protein family A (Hsp70) member 8)
- HNRNPU (heterogeneous nuclear ribonucleoprotein U)
- SFPQ (splicing factor proline and glutamine rich)
- ANKRD11 (ankyrin repeat domain 11)
- SPTBN1 (spectrin beta, non-erythrocytic 1)
- GOLGA4 (golgin A4)
- FTL (ferritin light chain)
- H1-4 (H1.4 linker histone, cluster member)
- PRRC2C (proline rich coiled-coil 2C)
- EEF1A1 (eukaryotic translation elongation factor 1 alpha 1)
- OGA (O-GlcNAcase)
- HNRNPA1 (heterogeneous nuclear ribonucleoprotein A1)
- ITGB1 (integrin subunit beta 1)
- YME1L1 (YME1 like 1 ATPase)
- ITGA2 (integrin subunit alpha 2)
- CSNK1A1 (casein kinase 1 alpha 1)
- HNRNPH1 (heterogeneous nuclear ribonucleoprotein H1)
- LOC102724023 (glutamine amidotransferase class 1 domain containing 3B)
- GFPT1 (glutamine--fructose-6-phosphate transaminase 1)
- CANX (calnexin)
- IER2 (immediate early response 2)
- CALR (calreticulin)
- PPL (periplakin)
- UBR4 (ubiquitin protein ligase E3 component n-recognin 4)
- SEPTIN9 (septin 9)
- KLC1 (kinesin light chain 1)
- RSRC2 (arginine and serine rich coiled-coil 2)
- RPL4 (ribosomal protein L4)
- EIF3A (eukaryotic translation initiation factor 3 subunit A)
- EEF2 (eukaryotic translation elongation factor 2)
- NUMA1 (nuclear mitotic apparatus protein 1)
- MYL6 (myosin light chain 6)
- WWC1 (WW and C2 domain containing 1)
- ARL6IP1 (ARL6 interacting reticulophagy regulator 1)
- GIGYF2 (GRB10 interacting GYF protein 2)
- USP47 (ubiquitin specific peptidase 47)
- MCL1 (MCL1 apoptosis regulator, BCL2 family member)
- AP2B1 (adaptor related protein complex 2 subunit beta 1)
- USP9X (ubiquitin specific peptidase 9 X-linked)
- KRT18 (keratin 18)
- NFE2L1 (NFE2 like bZIP transcription factor 1)
- HMGB2 (high mobility group box 2)
- PJA2 (praja ring finger ubiquitin ligase 2)
- SFTPA2 (surfactant protein A2)
- GLG1 (golgi glycoprotein 1)
- NR4A1 (nuclear receptor subfamily 4 group A member 1)
- SRSF5 (serine and arginine rich splicing factor 5)
- TXNRD1 (thioredoxin reductase 1)
- PRKAR1A (protein kinase cAMP-dependent type I regulatory subunit alpha)
- DNAJC3 (DnaJ heat shock protein family (Hsp40) member C3)
- JUN (Jun proto-oncogene, AP-1 transcription factor subunit)
- TPM3 (tropomyosin 3)
- CRIM1 (cysteine rich transmembrane BMP regulator 1)
- DNAJC5 (DnaJ heat shock protein family (Hsp40) member C5)
- GOLGB1 (golgin B1)
- RABGEF1 (RAB guanine nucleotide exchange factor 1)
- AFDN (afadin, adherens junction formation factor)
- UTRN (utrophin)
- KLF5 (KLF transcription factor 5)
- SRRM2 (serine/arginine repetitive matrix 2)
- DDX5 (DEAD-box helicase 5)
- DYRK1A (dual specificity tyrosine phosphorylation regulated kinase 1A)
- GOLGA3 (golgin A3)
- EIF4H (eukaryotic translation initiation factor 4H)
- DYNC1H1 (dynein cytoplasmic 1 heavy chain 1)
- ZNF638 (zinc finger protein 638)
- RPS3 (ribosomal protein S3)
- PPP2R2A (protein phosphatase 2 regulatory subunit Balpha)
- CD2AP (CD2 associated protein)
- WDFY3 (WD repeat and FYVE domain containing 3)
- ATXN7 (ataxin 7)
- RBM5 (RNA binding motif protein 5)
- AKAP9 (A-kinase anchoring protein 9)
- WWC2 (WW and C2 domain containing 2)
- HNRNPUL2 (heterogeneous nuclear ribonucleoprotein U like 2)
- BNIP3L (BCL2 interacting protein 3 like)
- TENM3 (teneurin transmembrane protein 3)
- ZC3H11A (zinc finger CCCH-type containing 11A)
- MACROD2 (mono-ADP ribosylhydrolase 2)
- RRBP1 (ribosome binding protein 1)
- LMO7 (LIM domain 7)
- DOCK5 (dedicator of cytokinesis 5)

Decreased expression (100):
PTMA, NDRG1, GAPDH, TMSB10, HSP90AA1, TUBA1B, POTEF, PHLDA1, NUCKS1, HMGA1, RPS24, DLG1, RAD51B, RBPJ, KPNB1, HMGA2, RPS6, S100A9, DIAPH3, PKM, RPL35A, SERBP1, PERP, HMGB1, PFN1,
LDHB, ERO1A, KMT2E, DIAPH2, DEK, WWOX, RPS21, IGFBP4, CBX3, MKI67, NOP58, TBC1D22A, TUBB, HELLS, REV3L, ERRFI1, RPLP0, LDHA, SCARB1, ENO1, RPS23, ESYT2, S100A6, FTH1, PTBP3,
EGR1, TEAD1, YBX1, PABPC1, NFAT5, FHIP1A, BSG, HSPD1, PA2G4, MORC4, PLP2, CACNB4, RPL32, MT2A, SLC25A36, DCUN1D4, EIF5B, GNPDA1, MEF2A, H2AZ1, ACTG1, CLDN7, UBC, EIF2S3, XRCC5,
RAB7A, TMEM123, CCNI, PDE8A, PRDX2, SERINC5, SLC2A3, NR2F2, CCND1, RRM2, UBA6, PTGES3, NOP56, ZNF207, CTNNA3, TOMM20, SMC4, ZFHX3, EFHD2, FBL, MAP3K20, TUBA1C, RPL11, FRAS1, RPL8

Set: Clonidine (hydrochloride)_HCT15
Clonidine (hydrochloride) perturbation in HCT15 cell line (Tahoe Therapeutics)
